Gene list: LJP006 HS578T 24H-sirolimus-0.12
Species: Homo sapiens
Database: Enrichr library LINCS L1000 Chem Pert
Set type: genes differentially expressed after treatment with a drug or compound
Resource: https://clue.io/

Up-regulated or higher (74):
- ADIRF (adipogenesis regulatory factor)
- ANKRD36B (ankyrin repeat domain 36B)
- AOPEP (aminopeptidase O (putative))
- APOD (apolipoprotein D)
- ARID5B (AT-rich interaction domain 5B)
- BTG1 (BTG anti-proliferation factor 1)
- CCN2 (cellular communication network factor 2)
- CD200 (CD200 molecule)
- CD8A (CD8 subunit alpha)
- CEACAM6 (CEA cell adhesion molecule 6)
- CFD (complement factor D)
- CHGB (chromogranin B)
- CHRNA3 (cholinergic receptor nicotinic alpha 3 subunit)
- CNPY3 (canopy FGF signaling regulator 3)
- COL11A1 (collagen type XI alpha 1 chain)
- COL5A2 (collagen type V alpha 2 chain)
- COX7A1 (cytochrome c oxidase subunit 7A1)
- CREB1 (cAMP responsive element binding protein 1)
- DKK1 (dickkopf Wnt signaling pathway inhibitor 1)
- EFEMP1 (EGF-like fibulin extracellular matrix protein 1)
- EIF4B (eukaryotic translation initiation factor 4B)
- FBLN1 (fibulin 1)
- FILIP1L (filamin A interacting protein 1 like)
- FKBP1B (FKBP prolyl isomerase 1B)
- FOSB (FosB proto-oncogene, AP-1 transcription factor subunit)
- G0S2 (G0/G1 switch 2)
- GATA6 (GATA binding protein 6)
- GPX3 (glutathione peroxidase 3)
- GRN (granulin precursor)
- GUCY1A1 (guanylate cyclase 1 soluble subunit alpha 1)
- GUCY1B1 (guanylate cyclase 1 soluble subunit beta 1)
- HSPG2 (heparan sulfate proteoglycan 2)
- INHBA (inhibin subunit beta A)
- KLF7 (KLF transcription factor 7)
- LDLR (low density lipoprotein receptor)
- MAP1B (microtubule associated protein 1B)
- MARCHF6 (membrane associated ring-CH-type finger 6)
- MFAP5 (microfibril associated protein 5)
- MIR22HG (MIR22 host gene)
- MXRA5 (matrix remodeling associated 5)
- NEDD9 (neural precursor cell expressed, developmentally down-regulated 9)
- NNMT (nicotinamide N-methyltransferase)
- NOTCH3 (notch receptor 3)
- NR4A3 (nuclear receptor subfamily 4 group A member 3)
- NTS (neurotensin)
- P4HTM (prolyl 4-hydroxylase, transmembrane)
- PBX1 (PBX homeobox 1)
- PECAM1 (platelet and endothelial cell adhesion molecule 1)
- PLAAT3 (phospholipase A and acyltransferase 3)
- PLAC8 (placenta associated 8)
- PLAT (plasminogen activator, tissue type)
- PNRC1 (proline rich nuclear receptor coactivator 1)
- POLD4 (DNA polymerase delta 4, accessory subunit)
- POLR1D (RNA polymerase I and III subunit D)
- PROM1 (prominin 1)
- RALGDS (ral guanine nucleotide dissociation stimulator)
- RBP1 (retinol binding protein 1)
- RGL2 (ral guanine nucleotide dissociation stimulator like 2)
- S100P (S100 calcium binding protein P)
- SERPINB1 (serpin family B member 1)
- SERPINB6 (serpin family B member 6)
- SERPINB9 (serpin family B member 9)
- SERPINE1 (serpin family E member 1)
- SLC38A1 (solute carrier family 38 member 1)
- SOX4 (SRY-box transcription factor 4)
- SRC (SRC proto-oncogene, non-receptor tyrosine kinase)
- STK38L (serine/threonine kinase 38 like)
- STOM (stomatin)
- SULF1 (sulfatase 1)
- TGFB1I1 (transforming growth factor beta 1 induced transcript 1)
- THBS1 (thrombospondin 1)
- TM4SF1 (transmembrane 4 L six family member 1)
- TRA2A (transformer 2 alpha homolog)
- ZMYM2 (zinc finger MYM-type containing 2)

Down-regulated or lower (74):
ABHD3 ADK AQP3 ASF1B ATAD2 ATF5 BNIP3 CCND2 CDC6 CDC7 CDK2 CENPU CHAF1A CLDN3 CYP1B1 DDIT4 DHFR DHRS2 DONSON DTL EMP3 ENO1 ERAP2 FANCI FAS
FEN1 FOLR1 FOXM1 GALNT12 GINS1 GINS2 HK2 HSPA14 JCHAIN LAMA3 LIG1 MCM10 MCM2 MCM3 MCM4 MCM5 MCM7 MELK MLLT11 MSH2 MTHFD1 MYBL2 NASP NUP62 PAICS
PBK PCLAF PCNA PFKP PHLDA2 PLTP PNP POLE2 POLR3K RAD51AP1 RFC3 RRM1 SHCBP1 SLC39A8 SPP1 TACSTD2 TIMELESS TK1 TMEM97 TMT1A TOMM34 TRIP13 TYMS ZWINT
